Organism: Homo sapiens
Source: Enrichr library LINCS L1000 Chem Pert
Set type: genes differentially expressed after treatment with a drug or compound
Resource: https://clue.io/

Up-regulated or higher (89):
- ADCYAP1 (adenylate cyclase activating polypeptide 1)
- ADH5 (alcohol dehydrogenase 5 (class III), chi polypeptide)
- ADRA2A (adrenoceptor alpha 2A)
- AKAP13 (A-kinase anchoring protein 13)
- AMACR (alpha-methylacyl-CoA racemase)
- ARID5A (AT-rich interaction domain 5A)
- ASRGL1 (asparaginase and isoaspartyl peptidase 1)
- BHLHE40 (basic helix-loop-helix family member e40)
- BRWD1 (bromodomain and WD repeat domain containing 1)
- C5 (complement C5)
- CA4 (carbonic anhydrase 4)
- CASP1 (caspase 1)
- CCL25 (C-C motif chemokine ligand 25)
- CCND1 (cyclin D1)
- CDHR1 (cadherin related family member 1)
- CENPN (centromere protein N)
- CFH (complement factor H)
- CFLAR (CASP8 and FADD like apoptosis regulator)
- CLCA2 (chloride channel accessory 2)
- CNMD (chondromodulin)
- CNTN1 (contactin 1)
- COL8A2 (collagen type VIII alpha 2 chain)
- CORIN (corin, serine peptidase)
- CPED1 (cadherin like and PC-esterase domain containing 1)
- CROCC (ciliary rootlet coiled-coil, rootletin)
- CTF1 (cardiotrophin 1)
- DCAF10 (DDB1 and CUL4 associated factor 10)
- DDX28 (DEAD-box helicase 28)
- DMAC2 (distal membrane arm assembly component 2)
- DPM2 (dolichyl-phosphate mannosyltransferase subunit 2, regulatory)
- DRD2 (dopamine receptor D2)
- DTL (denticleless E3 ubiquitin protein ligase adapter)
- DYNC2LI1 (dynein cytoplasmic 2 light intermediate chain 1)
- DYRK1B (dual specificity tyrosine phosphorylation regulated kinase 1B)
- ERLIN1 (ER lipid raft associated 1)
- FAM20B (FAM20B glycosaminoglycan xylosylkinase)
- FDFT1 (farnesyl-diphosphate farnesyltransferase 1)
- FRS3 (fibroblast growth factor receptor substrate 3)
- GDI2 (GDP dissociation inhibitor 2)
- GRID2 (glutamate ionotropic receptor delta type subunit 2)
- HDAC6 (histone deacetylase 6)
- HNRNPA3 (heterogeneous nuclear ribonucleoprotein A3)
- HOMER2 (homer scaffold protein 2)
- IGFBP1 (insulin like growth factor binding protein 1)
- IGFBP2 (insulin like growth factor binding protein 2)
- INF2 (inverted formin 2)
- ITGB5 (integrin subunit beta 5)
- JPT2 (Jupiter microtubule associated homolog 2)
- KCNF1 (potassium voltage-gated channel modifier subfamily F member 1)
- KLHL21 (kelch like family member 21)
- KRT16 (keratin 16)
- LAMB4 (laminin subunit beta 4)
- MAIP1 (matrix AAA peptidase interacting protein 1)
- MLNR (motilin receptor)
- MNAT1 (MNAT1 component of CDK activating kinase)
- NQO2 (N-ribosyldihydronicotinamide:quinone dehydrogenase 2)
- PLSCR2 (phospholipid scramblase 2)
- PLXDC1 (plexin domain containing 1)
- PLXNA1 (plexin A1)
- PMAIP1 (phorbol-12-myristate-13-acetate-induced protein 1)
- POP5 (POP5 ribonuclease P/MRP subunit)
- PTK2B (protein tyrosine kinase 2 beta)
- RBM15B (RNA binding motif protein 15B)
- RFC2 (replication factor C subunit 2)
- RFX1 (regulatory factor X1)
- RIMS2 (regulating synaptic membrane exocytosis 2)
- RNASEH2A (ribonuclease H2 subunit A)
- RPL18 (ribosomal protein L18)
- RPL31 (ribosomal protein L31)
- RRP8 (ribosomal RNA processing 8)
- SIKE1 (suppressor of IKBKE 1)
- SLC22A1 (solute carrier family 22 member 1)
- SLC27A3 (solute carrier family 27 member 3)
- SLC29A1 (solute carrier family 29 member 1 (Augustine blood group))
- SLC30A10 (solute carrier family 30 member 10)
- SLC38A7 (solute carrier family 38 member 7)
- SLC3A2 (solute carrier family 3 member 2)
- SMC1A (structural maintenance of chromosomes 1A)
- SNCA (synuclein alpha)
- SOD2 (superoxide dismutase 2)
- SPINK2 (serine peptidase inhibitor Kazal type 2)
- SQLE (squalene epoxidase)
- SRC (SRC proto-oncogene, non-receptor tyrosine kinase)
- SSTR3 (somatostatin receptor 3)
- STXBP2 (syntaxin binding protein 2)
- TG (thyroglobulin)
- UTP25 (UTP25 small subunit processome component)
- VCAN (versican)
- VIPAS39 (VPS33B interacting protein, apical-basolateral polarity regulator, spe-39 homolog)

Down-regulated or lower (50):
AASDHPPT, ACOX1, ACTB, ACTR5, ADAM5, AKR7A2, ALDH7A1, APOE, BHMT2, CALM3, CASC3, CAST, CDC14B, CEP63, CFAP410, CLIC4, CNOT4, CPOX, CRHR2, CRYBB1, CYLD, CYP1A1, DDX17, DNAI2, EPHX2,
ESRRA, FAM168A, FGFR1, FLAD1, GFPT1, GRIA3, GRM1, IER3, IMPDH1, KIFBP, LHCGR, LILRA6, LSR, MRPS16, MYL9, NOP14-AS1, NPAS2, NUCB2, PLEKHH3, STAMBP, TAF1D, TAF6, TIMM17B, TWF2, ZNF79

Gene list: CPC012 NEU 24H-BRD-K01614657-10.0
